Organism: Homo sapiens
Source: Enrichr library LINCS L1000 Chem Pert
Set type: genes differentially expressed after treatment with a drug or compound
Resource: https://clue.io/

Up-regulated or higher (39):
ADAMTS1 ANKRD36B BIK BPHL CFB COL11A1 CSTA DDX17 GLUL GOLGA8B GSDMB HSPB8 LCN2 LOC100272216 ME2 MTSS1 NOTCH2NLA OLFM4 PCBP2 PCCB PDCD6 PLAAT4 PRKCI RCAN2 SATB1
SCP2 SLC46A3 SOD2 SULF1 THBS2 TMT1A TNFAIP6 TRA2A TSC22D3 TXNIP VPS13C WASHC4 ZHX2 ZNF91

Down-regulated or lower (30):
F2RL1 CAV1 EIF5 EEF1A2 RFC2 IER3 TFDP1 TFAP2B FOSL1 FABP4 SGCB SPARC CA2 UBE2S RRM1 CYTL1 MUC5B FSCN1 TM4SF1 PAEP CD44 SPRY2 CRABP1 TYMS PFKP
RPS11 TLCD3A FABP5 RPL37A DUSP4

Gene set: LJP005 BT20 24H-erlotinib-1.11
